# CPC014 PC3 24H-BRD-K16331660-10.0

Organism: Homo sapiens
Source: Enrichr library LINCS L1000 Chem Pert
Set type: genes differentially expressed after treatment with a drug or compound
Resource: https://clue.io/

Up-regulated or higher (97):
- SFI1 (SFI1 centrin binding protein)
- NOS3 (nitric oxide synthase 3)
- ANAPC5 (anaphase promoting complex subunit 5)
- BEX4 (brain expressed X-linked 4)
- PRDM5 (PR/SET domain 5)
- OR2B2 (olfactory receptor family 2 subfamily B member 2)
- CALD1 (caldesmon 1)
- NPHP4 (nephrocystin 4)
- APAF1 (apoptotic peptidase activating factor 1)
- CXCR5 (C-X-C motif chemokine receptor 5)
- ID4 (inhibitor of DNA binding 4)
- PTPRC (protein tyrosine phosphatase receptor type C)
- MTMR1 (myotubularin related protein 1)
- H2BC8 (H2B clustered histone 8)
- ITPR1 (inositol 1,4,5-trisphosphate receptor type 1)
- SRCAP (Snf2 related CREBBP activator protein)
- COX7A2 (cytochrome c oxidase subunit 7A2)
- TM9SF1 (transmembrane 9 superfamily member 1)
- ATP2B1 (ATPase plasma membrane Ca2+ transporting 1)
- SLCO5A1 (solute carrier organic anion transporter family member 5A1)
- HUNK (hormonally up-regulated Neu-associated kinase)
- LEPR (leptin receptor)
- ALOX5AP (arachidonate 5-lipoxygenase activating protein)
- IDUA (alpha-L-iduronidase)
- PTPRO (protein tyrosine phosphatase receptor type O)
- TM4SF1 (transmembrane 4 L six family member 1)
- CEBPD (CCAAT enhancer binding protein delta)
- LOX (lysyl oxidase)
- KCNN4 (potassium calcium-activated channel subfamily N member 4)
- PPP2R5B (protein phosphatase 2 regulatory subunit B'beta)
- CD24 (CD24 molecule)
- PRR14 (proline rich 14)
- MARS1 (methionyl-tRNA synthetase 1)
- AKIRIN2-AS1
- SFRP1 (secreted frizzled related protein 1)
- ADSL (adenylosuccinate lyase)
- HAVCR1 (hepatitis A virus cellular receptor 1)
- IL17RC (interleukin 17 receptor C)
- SYNRG (synergin gamma)
- IFNGR1 (interferon gamma receptor 1)
- DCAF11 (DDB1 and CUL4 associated factor 11)
- NRP2 (neuropilin 2)
- AKR1A1 (aldo-keto reductase family 1 member A1)
- LHFPL6 (LHFPL tetraspan subfamily member 6)
- ATXN2L (ataxin 2 like)
- GREM1 (gremlin 1, DAN family BMP antagonist)
- TCP11L1 (t-complex 11 like 1)
- ETV2 (ETS variant transcription factor 2)
- HNRNPH3 (heterogeneous nuclear ribonucleoprotein H3)
- ACO2 (aconitase 2)
- CA4 (carbonic anhydrase 4)
- RTN3 (reticulon 3)
- PPFIBP1 (PPFIB scaffold protein 1)
- KLK3 (kallikrein related peptidase 3)
- ADCY9 (adenylate cyclase 9)
- KDM4A (lysine demethylase 4A)
- DNMT1 (DNA methyltransferase 1)
- LINC00472 (long independently transcribed non-coding RNA 472)
- GPD2 (glycerol-3-phosphate dehydrogenase 2)
- NPBWR2 (neuropeptides B and W receptor 2)
- COPS8 (COP9 signalosome subunit 8)
- KCNK5 (potassium two pore domain channel subfamily K member 5)
- ITGB3 (integrin subunit beta 3)
- ING1 (inhibitor of growth family member 1)
- GTPBP8 (GTP binding protein 8)
- PPP2R5C (protein phosphatase 2 regulatory subunit B'gamma)
- SFN (stratifin)
- SLC30A3 (solute carrier family 30 member 3)
- HUS1 (HUS1 checkpoint clamp component)
- APOE (apolipoprotein E)
- TBC1D1 (TBC1 domain family member 1)
- ARHGEF18 (Rho/Rac guanine nucleotide exchange factor 18)
- NPRL3 (NPR3 like, GATOR1 complex subunit)
- IL27RA (interleukin 27 receptor subunit alpha)
- KIF22 (kinesin family member 22)
- WASHC4 (WASH complex subunit 4)
- KDR (kinase insert domain receptor)
- NRIP3 (nuclear receptor interacting protein 3)
- ALG12 (ALG12 alpha-1,6-mannosyltransferase)
- NEU2 (neuraminidase 2)
- OGFRL1 (opioid growth factor receptor like 1)
- ENPP1 (ectonucleotide pyrophosphatase/phosphodiesterase 1)
- CYP1A2 (cytochrome P450 family 1 subfamily A member 2)
- INF2 (inverted formin 2)
- ATF1 (activating transcription factor 1)
- NPAS1 (neuronal PAS domain protein 1)
- DKK3 (dickkopf Wnt signaling pathway inhibitor 3)
- EPS8 (EGFR pathway substrate 8, signaling adaptor)
- FZD9 (frizzled class receptor 9)
- DLEC1 (DLEC1 cilia and flagella associated protein)
- AP1S1 (adaptor related protein complex 1 subunit sigma 1)
- PMP22 (peripheral myelin protein 22)
- LIN7A (lin-7 cell polarity scaffold A)
- CDC14B (cell division cycle 14B)
- ACTL7A (actin like 7A)
- HDAC6 (histone deacetylase 6)
- BRD3OS (BRD3 opposite strand)

Down-regulated or lower (62):
- ADCY2 (adenylate cyclase 2)
- ALDOA (aldolase, fructose-bisphosphate A)
- AMH (anti-Mullerian hormone)
- AMZ2 (archaelysin family metallopeptidase 2)
- ANXA5 (annexin A5)
- APBB2 (amyloid beta precursor protein binding family B member 2)
- APOC4 (apolipoprotein C4)
- ATP2A3 (ATPase sarcoplasmic/endoplasmic reticulum Ca2+ transporting 3)
- ATP6V0A2 (ATPase H+ transporting V0 subunit a2)
- B3GALT1 (beta-1,3-galactosyltransferase 1)
- BBS4 (Bardet-Biedl syndrome 4)
- BCAT1 (branched chain amino acid transaminase 1)
- BID (BH3 interacting domain death agonist)
- BMP1 (bone morphogenetic protein 1)
- BRCA2 (BRCA2 DNA repair associated)
- BTC (betacellulin)
- C9 (complement C9)
- CAPRIN2 (caprin family member 2)
- CD79B (CD79b molecule)
- CD86 (CD86 molecule)
- CENPM (centromere protein M)
- CHKA (choline kinase alpha)
- CNTNAP1 (contactin associated protein 1)
- CPSF6 (cleavage and polyadenylation specific factor 6)
- CSRP2 (cysteine and glycine rich protein 2)
- DAXX (death domain associated protein)
- DDX19A (DEAD-box helicase 19A)
- DHX34 (DExH-box helicase 34)
- DICER1 (dicer 1, ribonuclease III)
- DNAJC9 (DnaJ heat shock protein family (Hsp40) member C9)
- EED (embryonic ectoderm development)
- EEF1G (eukaryotic translation elongation factor 1 gamma)
- EIF4EBP1 (eukaryotic translation initiation factor 4E binding protein 1)
- ESRRA (estrogen related receptor alpha)
- ESS2 (ess-2 spliceosome associated protein)
- FAAH (fatty acid amide hydrolase)
- FBN1 (fibrillin 1)
- FBXW7 (F-box and WD repeat domain containing 7)
- FERMT2 (FERM domain containing kindlin 2)
- FOXO1 (forkhead box O1)
- GFI1B (growth factor independent 1B transcriptional repressor)
- GGTLC2 (gamma-glutamyltransferase light chain 2)
- GIP (gastric inhibitory polypeptide)
- GMIP (GEM interacting protein)
- GNA11 (G protein subunit alpha 11)
- GRN (granulin precursor)
- HLA-B (major histocompatibility complex, class I, B)
- HNRNPH2 (heterogeneous nuclear ribonucleoprotein H2)
- HNRNPL (heterogeneous nuclear ribonucleoprotein L)
- IFNA2 (interferon alpha 2)
- JMJD6 (jumonji domain containing 6, arginine demethylase and lysine hydroxylase)
- LYRM1 (LYR motif containing 1)
- PYGL (glycogen phosphorylase L)
- QTMAN (queuosine-tRNA mannosyltransferase)
- RPS6 (ribosomal protein S6)
- SLC2A6 (solute carrier family 2 member 6)
- SPX (spexin hormone)
- SRC (SRC proto-oncogene, non-receptor tyrosine kinase)
- STAT5B (signal transducer and activator of transcription 5B)
- TIMM17B (translocase of inner mitochondrial membrane 17B)
- YJU2 (YJU2 splicing factor homolog)
- ZC2HC1C (zinc finger C2HC-type containing 1C)
